APTX (DataSet_04_027)
Homo sapiens, KnockTF

Method: differential expression after knockdown or knockout of a transcription factor or cofactor; direction is not given

Most changed genes, in the source's order (499):
LAMA2, OSBPL1A, REEP1, ATP2C2, AGXT2, ACOT12, TTTY10, ANKK1, ANKRD44, PPP1R1A, MYOZ3, PCDHB3, ARHGAP22, ARHGEF33, GRIK5, DLGAP3, LOC344967, PDE8B, PRDM8, EPHB2, COL10A1, ADAMTS17, NRXN2, NHERF4, PRKCH,
DPYSL3, ATP2A3, PTPRZ1, ZSCAN10, FAM171B, NRG1, KCNS3, OVOL1, FAM95B1, DLEC1, NFATC1, DISP3, CELA3B, CTNNA2, CDH9, LRRIQ1, PRKG2, PTPRO, HDX, SCG3, FRMD1, SCN4A, SATB1, RFTN1, TPTE2,
SAMD13, ADAMTS16, COL13A1, TSPAN32, DHRS9, IPCEF1, TLX1, IFI44L, DISP2, INA, GRID1, DCST2, RAB25, MCTP1, MAGEA2B, KRTDAP, TCF24, PELI2, SLC13A4, MRPL30, H2AC17, TLCD3B, FSTL5, LOC100133920, IL12RB1,
SIPA1L2, CFHR5, MEIOC, C2CD4A, PCDHGC5, GAD1, FLJ13224, UTS2R, PRUNE2, GRHL3, CXXC4, RNASE10, SAP25, PDGFD, PRKCG, MYCBPAP, GABRR2, CALHM2, ALOXE3, PPIL6, ZNF229, TP53AIP1, NOVA1, MRAP, WAS,
ATP6V0A4, CLEC4A, TSKS, ENTREP1, CYP1B1, FHAD1, FAM124A, NAT2, DPEP2, KSR2, HCLS1, NPB, RASA3, PCLO, OR1F2P, MUC12, PCDHGC4, PCDHGA12, CPA4, SYT13, MFAP4, PSORS1C1, HAPLN4, DRD4, CDKL4,
FA2H, PDX1, DDX60, XG, NCAN, ADCY10, BEND6, IL31RA, ODAD1, LGALS14, NRSN1, CAMKV, TSSK3, SLC22A13, NAALADL2, TG, EGR2, FFAR2, GARIN2, TNF, HLA-DOA, KLRC2, LRAT, HSPA12B, CYP4A11,
ADH1A, DNM3, WLS, FNTB, FAM151B, PEDS1-UBE2V1, ANO2, VWDE, PARP8, CPNE7, CFHR1, FKBP6, CUBN, C9orf153, FAM149A, EXTL1, NSUN7, ANOS1, GRAMD1B, SEPTIN3, CBFA2T3, PLVAP, ADPRH, TMEM86A, DNAI3,
STX19, KLHL33, ANKRD34B, GCGR, LILRA2, IL33R, FBXL13, SOHLH1, HRCT1, CTRB2, OVOL2, NHLH1, NCAM1, SERF1A, FOXP3, ITGAM, ZNF320, FXYD1, NXF3, LOXL1, SAA2, DNAH3, DUOX2, PCDHGA3, CELP,
LHB, PAPSS2, MEIG1, TRIP6, MTMR8, RIMKLB, CYP7B1, RAPGEF3, EGF, PRAM1, BACE2, NKX3-2, CASQ2, SSPN, KIAA0319, SAMSN1, RADIL, NSD1, SHOX2, FUT7, SCN5A, SERINC4, NKAIN2, LPA, HIF3A,
DKKL1, PDGFRA, TSSK4, PRSS22, CHD5, CNTN4, CARD11, MDH1B, CNIH2, WNT5B, H19, CPA1, BANK1, OR1F1, PHKG1, CALCRL, COL5A3, KCNK6, BMP2, ZIC5, BICDL2, PRICKLE2, DACT2, SYNPO2, HSPB7,
PBX1, SLC36A2, IRGM, MED12L, SPEG, TIE1, COL4A2, SSBP2, AUTS2, CHRM4, SHQ1, BHLHE41, LEF1, LOC100288570, JAG2, LCK, ZNF423, ZMYND12, PPP1R1B, PRKAR2B, TMEM156, TNNT3, RIPPLY1, DNAI4, IHH,
CDC42EP5, MN1, CXCL11, DNAH12, METRNL, FUT2, ARHGEF37, PRAF2, DNAAF19, F8, LRRC37A3, SLC15A2, SNX19, TYRP1, IL23A, PMEPA1, TNIK, LRTM2, ANO5, CEACAM20, CFAP263, TMEFF1, CACNA1F, FGL2, TRIM31,
H3C3, SLC12A8, AQP9, CCDC62, SLC39A8, OR1Q1, C11orf86, CDKN2B-AS1, RASGEF1B, PRRT3, SLC16A9, MIR130B, OR6B1, PPP1R14D, ITGB7, MYL7, TPD52L1, SYCE1L, SLC16A12, LRRC43, LAMB3, APOBEC3H, MMP1, CFAP144, BCL2A1,
ATP1A2, MOV10L1, GOLGA6A, CDKN2A, RUNDC3A, POPDC2, SLAMF9, CPNE9, FBXL16, MATN2, EIF4EBP3, LAMC2, CAMK2B, COL17A1, RASGRP2, FGF22, MYO3B, RASL10A, PLCB4, PXMP4, PPP1R16B, VSIG1, SH3GL2, ADAM23, DNAH6,
IGFBP5, PRG4, ZNF541, DNAI7, PCDHB12, ENOX1, RGSL1, HOXC13, PREX1, RNF112, PLPPR3, GFAP, ARHGEF4, FBN2, REM2, FBXO15, CACNA1B, FSIP1, KCNE4, PTPRD, CES5A, CHRNB2, COL6A3, GRM2, BMPER,
CDYL2, MAP1A, PIP5KL1, KLK2, PKIA, KCND3, AQP4, DSG4, RRH, LRIT3, C11orf96, FAM78B, ZNF418, RASGEF1A, ACOT6, LBH, SULT1C5P, ASB14, PCDHGA9, PNLIPRP2, INHBE, AEBP1, CATSPERG, SDCBP2, CHRND,
ADAMTS1, IL17RD, PAQR5, RFPL3S, MYEOV, RBM44, MAP4K1, DLX2, SRPK3, PTK6, MAF, RASSF8, FCGR2A, EPHB1, ALOX5, IQCH, PLAU, FMNL1, IFITM1, GULP1, PDE2A, GDF9, DLX3, PODN, PRDM6,
PKNOX1, IYD, C10orf62, XIST, DNAH5, LAT2, BMP6, SAMD12, GRAMD1C, GREB1L, FBXL9P, LOC100130950, CALML6, LRP2, C11orf65, ATG9B, RGS11, PILRA, ZCCHC12, B3GNT5, BNIPL, LOC153684, CPAMD8, IGFN1, PTPRN,
IL18R1, GC, RBM11, EPHA10, SLC25A34, APTX, H3C2, PYGM, KCNQ1, SLCO1B1, VWA5B2, CIITA, FBXW10B, TRPV3, JDP2, AKAP3, CLDND2, DCDC1, SYTL4, ARHGEF10, IL12A, SOCS2, TSC22D3, AKT3, TMEM232,
MYLK2, RHOV, ULBP1, GALNT12, HAPLN3, CCDC74B, ADAMTS9, PNMA3, FAM151A, SLC29A2, UFSP1, GPR161, EFHB, GALNT8, KCNA6, CATSPER3, CFHR2, GATA1, MGAT3, TMOD1, CYRIA, PCDHGA11, TMEM71, ZFR2
